Organism: Homo sapiens
Source: Enrichr library LINCS L1000 Chem Pert
Set type: genes differentially expressed after treatment with a drug or compound
Resource: https://clue.io/

Up-regulated or higher (58):
C11orf71, CCDC144A, HNRNPD, CHRDL1, DPT, ZNF512B, DICER1, PNP, FRZB, INF2, APAF1, AKAP13, AKAP8L, NR0B2, GYG2, NT5C, MNAT1, CHD5, DDX52, PRCP, AGER, ING1, PDE4DIP, ERG, FLT1,
TGFB2, PTK2B, CBLB, TIMELESS, BICD2, PIK3R3, RHOV, ARHGEF17, IGHM, CCKBR, MAP7D1, CACYBP, ZNF586, DHRS12, BLOC1S1, CCDC59, BMP3, CD44, KIF5C, KLHL20, HBB, ICAM1, TLCD3A, AMZ2, PODNL1,
PTMA, CORO1A, MAGI1, PAGR1, EIF3A, PHGDH, NR0B1, FBXL12

Down-regulated or lower (70):
- ADRA1A (adrenoceptor alpha 1A)
- QTGAL (queuosine-tRNA galactosyltransferase)
- IDUA (alpha-L-iduronidase)
- AQP1 (aquaporin 1 (Colton blood group))
- LOC100499177
- KLRC3 (killer cell lectin like receptor C3)
- LPGAT1 (lysophosphatidylglycerol acyltransferase 1)
- STAT5B (signal transducer and activator of transcription 5B)
- PWP1 (PWP1 homolog, endonuclein)
- PPID (peptidylprolyl isomerase D)
- PMPCA (peptidase, mitochondrial processing subunit alpha)
- SMNDC1 (survival motor neuron domain containing 1)
- RXYLT1 (ribitol xylosyltransferase 1)
- ATP2B1 (ATPase plasma membrane Ca2+ transporting 1)
- IQCH (IQ motif containing H)
- EPS8L2 (EPS8 signaling adaptor L2)
- BRAP (BRCA1 associated protein)
- ARHGAP33 (Rho GTPase activating protein 33)
- CAPG (capping actin protein, gelsolin like)
- ARHGAP28 (Rho GTPase activating protein 28)
- CARMIL1 (capping protein regulator and myosin 1 linker 1)
- COMT (catechol-O-methyltransferase)
- PHKB (phosphorylase kinase regulatory subunit beta)
- HLA-DRA (major histocompatibility complex, class II, DR alpha)
- CTTN (cortactin)
- CDC14B (cell division cycle 14B)
- ST3GAL6 (ST3 beta-galactoside alpha-2,3-sialyltransferase 6)
- DIPK2B (divergent protein kinase domain 2B)
- CUL4B (cullin 4B)
- ADK (adenosine kinase)
- FPGS (folylpolyglutamate synthase)
- AKR1B1 (aldo-keto reductase family 1 member B)
- NOC2L (NOC2 like nucleolar associated transcriptional repressor)
- COPS7B (COP9 signalosome subunit 7B)
- DIP2C (DIP2 acetate--CoA ligase C (putative))
- PNLIPRP2 (pancreatic lipase related protein 2 (gene/pseudogene))
- CASP1 (caspase 1)
- ADCY9 (adenylate cyclase 9)
- ADAMTS7 (ADAM metallopeptidase with thrombospondin type 1 motif 7)
- CFAP68 (cilia and flagella associated protein 68)
- ITGA6 (integrin subunit alpha 6)
- ENDOU (endonuclease, poly(U) specific)
- APOA1 (apolipoprotein A1)
- HBB (hemoglobin subunit beta)
- DTX2 (deltex E3 ubiquitin ligase 2)
- SPAG7 (sperm associated antigen 7)
- ASB4 (ankyrin repeat and SOCS box containing 4)
- ITGB3 (integrin subunit beta 3)
- ATXN1 (ataxin 1)
- BAHCC1 (BAH domain and coiled-coil containing 1)
- CLDN7 (claudin 7)
- CCND3 (cyclin D3)
- MBD2 (methyl-CpG binding domain protein 2)
- APMAP (adipocyte plasma membrane associated protein)
- DPY19L2P2 (DPY19L2 pseudogene 2)
- GABRR2 (gamma-aminobutyric acid type A receptor subunit rho2)
- IL16 (interleukin 16)
- RARB (retinoic acid receptor beta)
- ENPP1 (ectonucleotide pyrophosphatase/phosphodiesterase 1)
- SPEN (spen family transcriptional repressor)
- NPAT (nuclear protein, coactivator of histone transcription)
- RREB1 (ras responsive element binding protein 1)
- CENPS (centromere protein S)
- TMEM230 (transmembrane protein 230)
- SKIC2 (SKI2 subunit of superkiller complex)
- ABHD2 (abhydrolase domain containing 2, acylglycerol lipase)
- ATXN10 (ataxin 10)
- ACTL7A (actin like 7A)
- ATXN2L (ataxin 2 like)
- FAIM (Fas apoptotic inhibitory molecule)

Set: CPC006 RMGI 6H-parthenolide-10.0
